# MAD2L1BP

Organism: Homo sapiens
Source: Harmonizome dataset LINCS L1000 CMAP CRISPR Knockout Consensus Signatures
Set type: gene perturbation
Association: gene-gene associations by differential expression of gene A following perturbation of gene B
Measurement: gene expression by L1000 assay

MAD2L1 binding protein. The protein encoded by this gene was identified as a binding protein of the MAD2 mitotic arrest deficient-like 1 (MAD2/MAD2L1). MAD2 is a key component of the spindle checkpoint that delays the onset of anaphase until all the kinetochores are attached to the spindle. This protein may interact with the spindle checkpoint and coordinate cell cycle events in late mitosis. Alternatively spliced transcript variants encoding distinct isoforms have been observed. [provided by RefSeq, Jul 2008] (NCBI Entrez Gene Database, 9587)

Increased expression (250):
BAMBI, AMIGO2, PODXL, AUTS2, SLPI, ASS1, DKK1, PLK2, CA12, SLC38A1, FOLR1, S100A10, SLC7A5, SGK1, ASAP2, DNAJB6, SCGB2A1, PLAAT3, DRAM1, INAVA, TFPI2, PEG10, SPATS2L, MET, GPRC5A,
KRT7, SIRPA, TENT5A, HSPB8, S100A8, GNAS, CX3CR1, GALNT14, SERPINB2, RBMS1, OXTR, EPHA2, MIR22HG, PFKP, GLIPR1, TNFRSF10B, DAB2, CUL1, MVP, CHAC1, DHRS2, SIK1, TNFRSF12A, MSLN, CD163,
IGFBP6, ANXA4, CRABP2, ABHD6, EZR, RBM34, KLF4, TOB1, LIMCH1, WWC1, CSRP2, BMP2, FHL2, BIK, DUSP7, MN1, GSDME, CDKN1A, ATF3, BASP1, KANK1, RFTN1, ADIRF, TICAM1, IER5,
RNASET2, TP53I3, NCOA3, ELF3, FOSB, IFI27, TBC1D9B, PCOLCE2, SOX11, DUSP5, ZBED2, AREG, P3H2, DNAJC2, SERPINB5, CUX1, SNAI2, LAMB3, SLC2A5, SCGB2A2, MXRA7, TMEM243, KMO, ABLIM1, NT5E,
ADCY9, TOR4A, RAB21, YTHDF1, RGS16, CRABP1, S100A11, RND3, SLC20A1, TRIM29, FNDC3B, HK2, ZFP36, MID1, AKAP8, GALNT3, TRIM14, STX4, ZFC3H1, TIMP1, SLC2A1, PHACTR2, TNNT1, PPFIA1, ASXL2,
ADAMTS1, MMP7, HSPH1, KRT17, GPX1, ZYX, ADRB2, TPBG, PRSS23, RUNX3, ADGRG2, PTN, DPYSL2, DDX42, TGFBI, ESF1, VAMP8, SPATA20, ACTC1, DSE, NAA15, DUSP4, CEACAM5, UTP3, COL4A1,
FXYD3, EMX2, TNFSF10, KRT23, GALNT2, H2BC5, PLXND1, CXCL10, GALNT1, TSC22D2, ZC3HAV1, TPD52L1, FKBP11, KRT19, KPNA2, MAPK6, TSLIG3A, SLCO3A1, ABCG1, NOP16, ARPC1B, PABPC4, DTX4, USO1, RAB29,
ZNF395, HMOX1, LAPTM4B, TASOR2, PFDN2, STC2, PAPSS1, MNAT1, HOMER1, LMO2, ANKRD11, BTF3P11, GGT1, IFIT1, ITM2C, PLXNB2, PELI1, ACTA1, PDZD2, TUBB6, BMP4, MGLL, ITGB2, TIPARP, NLRP2,
CD14, ISG15, AMOTL2, SERPINA1, ARHGAP17, ACTN4, AHNAK, TRIAP1, CSF1R, TRIM44, SLC39A8, ROCK2, EMP1, GAL, SLC2A10, KIF5B, BLNK, IGF2BP3, FNBP1, ATP5MF, UBE2Q1, RIPK4, IL1RN, TSPAN1, MYOF,
PGBD5, SLC35G2, LPXN, PPP2R3A, DUSP3, NDUFB2, KRT18, CHST15, NOP56, ANXA9, SLC30A1, LXN, DDX21, EHD3, NPC1, MRPL18, TBC1D8, EPS8L2, PTK2B, EIF6, LMNA, ZDHHC11, SMURF2, SCGB1D2, AP3D1

Decreased expression (248):
LTF PRDX2 IGFBP5 NUSAP1 POLE2 MMP12 TCIM TMSB15A MCUR1 SELENOP LSM2 STEAP1 SLIT2 DCXR XPO7 CADPS2 PLP1 DPYD CD320 HMGB3 TMEM14B SRPX GOLM1 ELOVL5 INSIG1
H2AX HMG20B DEK NPM3 S100B OLFM4 LEPR SORD ZBTB18 NREP NEFH TRMT5 RAD23B DHCR24 GMDS SSBP2 PCP4 CROCCP2 CETN2 ZSCAN18 AZGP1 NSDHL PDZRN3 SSR1 HS2ST1
FADS1 ZFP36L1 HMGB2 ALDH1A2 ENPP4 NIPSNAP2 COLEC12 HMGA1 FAXDC2 SORBS1 NR2F1 MAPK13 MAPK14 DMAC2L TUBB2B ANPEP FLNA HMGN4 TMEM168 ACP3 AKAP7 CDCA4 SERPINA3 GPRASP1 MMUT
PRKDC BRCA1 NEAT1 CCNE2 GAS1 LAMA4 ASF1B MAGT1 ITPR3 H1-10 CDC42 MAGEA3 TMEM38B NDP GCA MPP1 MMD ENO2 FASN ALDOC SLC37A4 SOAT1 RRM1 GPSM2 HCP5
SNHG32 CPB1 TWIST1 HBB SFRP4 RDH11 TMEM164 DEPP1 CALCA CCNF RNF5 STXBP2 ALDH9A1 UNG NCAPD3 PMP2 RFNG NPTX1 TNFSF13B MRPS18B H2AZ2 BAG6 CDC45 PRKD1 PEX11A
LIG1 MAOA MUC1 TXNIP TNC SFTPA2 ADGRL3 CDKN1B CHN2 IDH2 TUBB2A AGTR1 UBL4A GPM6B COG5 NSMCE4A CDKN2C MFAP2 SVIL GOLT1B AEBP1 NRN1 SCAMP1 ALDH1A1 RELN
IL1R1 MANSC1 ACTL6A SRPK1 NOVA1 OGFOD3 SSX2IP ASH2L MDC1 GSTM3 ZNF318 SLC18A1 ALAD HLA-DPA1 RAMP3 ETFB SFRP1 RNF144A VBP1 CXCL5 KIFC1 HYOU1 TMEM106C SLC2A4RG KLHL9
ATAD2 EHMT2 CYBRD1 IL6ST ARG2 PNRC1 PSPH PEX2 ZNF266 APOLD1 PSRC1 NUDT3 FAM8A1 SPTSSA SIRT5 EAPP ECHDC2 LUM PLIN2 RCOR3 LMAN1 MAGEA12 TSPAN6 PKIA GASK1B
HACD3 WDR7 ADRA2A CNOT8 SLC44A4 HSD11B1 PSME1 ARHGAP6 UBE2D1 ETV1 EIF2AK2 RAPSN CD96 H2AC25 USP1 TGFBR2 CRISPLD2 HSD17B8 PDK4 ID4 NQO2 LBR KCNN2 RAB20 LEF1
RBBP4 GLOD4 SC5D TM7SF2 NARF ZNF177 TSPAN7 RSBN1 STMN2 CYTL1 CYP39A1 DTWD1 MME ALDH6A1 PLN MICU2 BMI1 SETMAR CFI PTGER3 CSF2RB ZBTB16 DUT

Link: https://ncbi.nlm.nih.gov/gene/9587
